Gene list: A549 SORAFENIB TOSYLATE 10NM 24H
Species: Homo sapiens
Database: Enrichr library Sciplex Drug Perturbation Signatures 2025
Set type: genes differentially expressed after treatment with a drug or compound
Resource: https://jaspar.elixir.no/

Up-regulated or higher (499):
PCDHB16 UBE2R2 SIPA1L1 SCD ARPP19 HM13 DCBLD2 ISG20L2 TKT RPL8 SMC4 CPNE4 SLC25A23 CKAP2 INTS6 LGR4 HDAC4 HAUS6 CTCF SETX AGO2 USP34 RTN4RL2 ZNF280C LRRFIP1
DST NFE2L1 SLC38A9 RNF38 TRIP12 SLC2A13 FBXO34 TLE1 ACSL3 FAM222B HJURP FTL DENND4C MLEC PFN1 ENO1 KCTD20 ZC3H14 SNRPB DIAPH1 SMURF1 BAZ2B TPM4 ARHGAP11A KIF1B
GFOD2 KHSRP CTNNA1 ARMC7 MYH14 SOCS4 MYO10 FNBP1L YEATS2 ATRX CTPS1 RPL32 FLRT3 MASTL PTP4A2 CDC5L TENM1 CARS1 MKI67 MBD4 UGDH RUSC2 GCNT2 DYNLRB1 ITSN1
TCF25 WWOX RTN3 GK5 CCDC82 ACTN4 ATAD2B RPL7A TSPAN15 MPRIP TM9SF3 ACACA NEBL UBC MTIF2 S100A10 CDK12 VCP RAB10 TBC1D9B MTFMT TMEM11 SFT2D2 SLC1A5 DCDC1
ROCK2 CALR LRBA AKR1B10 PIK3C3 SCAF11 CENPB LRIF1 PYGB RAD51B KRT81 HIF1A TAF3 INTS8 ELOF1 CARHSP1 PIBF1 CEMIP PCM1 MTBP FAM135A MFSD12 PRRC2B SLC7A5 AURKAIP1
ST3GAL5 ECI1 CD58 ARL15 NUP160 FANCA HMOX1 CCAR1 PRRC2C TMEM120B AGPAT4 METAP2 NRCAM TBC1D5 ELP3 GPHN POLK MCM3AP HAVCR1 TRIML2 ADAM9 ATP5F1A KRIT1 CNKSR3 COL11A1
KRT18 DMXL2 MISP SPNS1 KIF4A UBR4 AAGAB RNASEK PLSCR1 PCNP CHD1 GFOD1 NRIP1 AREG KRT8 UBP1 FUS LAMP2 TAF7 KMT2E SYT1 GMPS BMPR1A CHML DDX55
FADS2 NCAPD2 G3BP2 CASP8AP2 MTHFD1 EPRS1 CDC123 FARSA KIAA1958 POLR1B PHLPP1 KPNB1 TBL1X CERT1 CEP89 PEAK1 ILF3 EPDR1 ATG10 MAVS HACD3 FAT1 CPEB2 GTF2E2 SYNE2
ABCC1 IGSF1 ZNF217 DPY19L1 PKM RPN2 SOS2 PPP1R12A INTS2 MKNK2 SCFD2 GPRC5A DNAJC9 TYW1B MAP4 ASXL2 STXBP1 TTC7B VIRMA TTL CEP350 RASAL2 SQLE ABTB3 SLC12A9
PDXK DTNB CDCA2 FBXO11 TSC2 PAICS USO1 YWHAB RBM47 PLEKHA5 IGSF11 TUBA1B CEP250 NDUFAB1 CLSPN USP8 ACOT9 ATAD2 MINDY2 CAMSAP2 COL5A2 SRP72 MAP2K5 ZFR NOL10
CALM1 ESF1 THSD7A CKAP5 COX15 EIF3B FANCI NDUFS1 CYRIB VSIR NUP62 TBC1D4 ATP5F1E DDHD1 POTEF HIVEP1 THOC2 MLLT10 EIF4G1 PELP1 PLIN3 SPINT2 CEP170 GCLC MCM8
PTMS THRAP3 CIP2A MAP3K2 EIF5B DNAJB6 TGOLN2 PTTG1IP CMTM4 EGFR BSG MED13 XRCC2 GRK5 MORC4 KMT2C KIF18A VPS72 PTPN11 EMSY AKAP13 RBM25 RPSA SMC6 VKORC1L1
HERC2 GPC6 ATP11C CAMKMT ACBD6 SERBP1 ARHGAP35 CPNE1 GPX2 BMS1 CYP20A1 CLPTM1 ARHGAP21 PSMC4 SERPINA2 SHOC2 GRAMD1A STK4 PSMC6 SHKBP1 MRPS18B WDFY3 WDR62 EXOC6 GAPDH
LIPH GCNT3 GALNT10 CCM2 NME1 UNKL CLDN1 MACF1 LRP6 ZC3H4 QKI COLGALT1 SEPTIN11 ACTR3 BRMS1L ANXA2 DENND1A UBE2E2 ASAP1 RPS8 NARS2 AHCTF1 ELF3 CALD1 HMGB1
RANBP2 TNIP1 AOPEP CENPP DNA2 AHI1 ARL4C ITGA5 PCLAF AMFR PRIM2 TLN1 PPP1CC LEMD2 MUSK EIF4G3 ARHGAP18 TTC23 CCDC47 ARID4B SEC61A1 RPS2 BRCA1 WAC PLCE1
UBASH3B KIAA0319L KIF14 FOXM1 MRPL17 RPL38 SETD2 SSRP1 SRP54 ZDHHC24 PMM2 TRMT10C STAU1 CFDP1 SRBD1 ATE1 ZBTB38 HNRNPR NUCKS1 PIGT CSNK1G2 ZBTB41 CXXC1 MARK3 SH3GL1
TOGARAM1 TOB2 CNNM1 CHCHD2 AKR1C3 ALDH1A1 CACUL1 DGKD USP25 CUL3 PMEPA1 TUBB PKP4 CADM1 KRT7 SOCS6 LPP CEP112 DNM1L UQCC1 USP7 HNRNPC EREG SMARCA4 KIF23
KNL1 CDKL1 PIF1 SH3KBP1 JUP ELOVL5 CLU CUEDC1 PPP6R3 ECPAS TESC SFTPA2 MAP2K2 KTN1 KDM2A LIMS1 KANK1 USP14 TRAP1 CCDC18 LRP1B MIDN GATAD2A DDX52 ANXA1
AKR1C2 IPO5 SFSWAP SLC2A3 HACD2 NMT1 RPLP1 SCRN1 HIPK3 ANKLE2 ERCC4 FLNA MAP3K1 LDLR NUP107 TMEM260 RBPJ SPTBN1 RPS6 TNPO1 SNX17 PLXNA2 MPG NUP93 AHCYL2
CENPE CDK19 KMT2A MYL6B IER3 HADHB TENM3 NUP205 CELSR1 TRPC1 SERPINE1 TOP2A ZC3H3 CHD8 CHAF1A KATNBL1 MRTFA EPHB4 PLPP1 PHGDH HUWE1 MCM10 ARID4A GLS2

Down-regulated or lower (499):
ABCC3, ABCC4, ABHD17C, ABL2, ABR, ABTB2, ACAP2, ACBD3, ADCY9, ADD3, AGAP1, AGR2, AKAP10, AKAP12, ALDH2, ALDH3B1, ALS2, AMOTL1, ANK3, ANKRD28, ANKRD44, ANO10, ANTXR1, AP2A2, ARF4,
ARFGEF2, ARHGAP26, ARHGEF2, ARHGEF28, ARID1A, ARID2, ARPC2, ASCC3, ASL, ATOSA, ATP1B1, ATP2A2, ATRN, ATXN1, ATXN7L1, AUTS2, B4GALT1, BABAM2, BCAR3, BCAS1, BICC1, BLVRB, BMPR1B, BORCS5, BRAF,
BRCC3, BTAF1, BUD23, CA12, CACNA1D, CACNA2D1, CADM2, CAMK1D, CCDC57, CCT4, CD46, CDC27, CDC42BPA, CDH4, CDK6, CEP85L, CERS6, CHGB, CISD1, CLASP1, CLMN, CLTC, CNTN1, CNTNAP3B, COG4,
COL4A5, COMMD1, COP1, COPA, CP, CRADD, CRTC3, CSGALNACT1, CSTPP1, CTNNB1, CTSD, CTTN, CUL4A, CUX1, CYSTM1, CYTH3, DCAF10, DCAF7, DDX3X, DDX5, DENND4A, DENND5B, DHX29, DICER1, DLG5,
DNAH14, DNAJC1, DNAJC16, DNAJC5, DNM2, DOCK10, DOCK5, DPM1, DPP8, DSTN, EFNA5, EGR1, EHBP1, EIF2AK3, EIF2S1, EIF3A, ELP4, EML4, EPB41, EPC1, ERBB3, ERC2, ERMP1, ETV6, EVA1C,
EXOC6B, EZR, FAM107B, FAM13B, FCGBP, FGA, FGB, FGG, FHIT, FILIP1, FLNB, FN1, FNDC3A, FOCAD, FOXP1, FRAS1, FRMD3, GABPB1, GALNT1, GAREM1, GIPC1, GLCE, GLIS3, GNB1, GNB5,
GNPDA1, GOLM2, GPATCH8, GPCPD1, GPD2, GRID1, GRIN2D, GTF2I, GTF2IRD1, GTF3C2, GULP1, HDAC8, HDGF, HDLBP, HIP1, HIPK2, HP1BP3, HSP90B1, HSPA9, HSPG2, ICE2, IDI1, IFT43, IFT81, IGBP1,
IGF2BP2, IGF2BP3, IGFBP3, IGFBP4, IL18, IMMP2L, IQCB1, IREB2, IRS2, ITGA3, ITGB4, ITGB5, KANSL1, KAT6B, KCNT2, KCTD1, KDM5A, KDSR, KIF18B, KIFC3, KLHL5, KMT5B, KYNU, LAMB1, LARP4,
LDLRAD4, LIMD1, LIMK1, LINGO2, LLGL2, LMAN1, LMNA, LOC112694756, LPGAT1, LRCH1, LRPPRC, LSM14A, LTBP1, MACROD2, MAN2A1, MAN2C1, MAP1B, MAP3K20, MAP3K8, MAP4K3, MBD5, MBNL2, MCU, MDM2, MECP2,
MED13L, MEF2A, METTL16, MGST3, MIA2, MIA3, MICU1, MORF4L2, MPZL1, MRNIP, MRTFB, MTCL1, MTDH, MTHFD1L, MTUS1, MUC5AC, MUC5B, MYDGF, MYLK, MYO18A, MYO19, MYOF, N4BP2L2, NBAS, NBEA,
NCKAP5, NCOA3, NCOR1, NEDD4, NF1, NFAT5, NFATC2IP, NIBAN2, NOSTRIN, NPAS2, NQO1, NR1D2, NR3C1, NRG1, NRP1, NSMCE2, NSRP1, NT5C3A, NTRK3, NUCB1, NUFIP2, NUP153, OPHN1, OSBPL1A, P3H2,
PABPC1, PALB2, PALLD, PAPPA, PARD3, PARD3B, PARP4, PATJ, PBRM1, PBX1, PCCA, PCED1B, PCSK5, PDE10A, PDE3A, PDE4B, PDE7B, PDIA3, PDIA6, PDLIM1, PDLIM5, PDPR, PDS5A, PELI1, PHC3,
PHF20, PHIP, PHLDB2, PIGL, PIKFYVE, PIP4K2A, PIP5K1A, PLA2G4A, PLCB1, PLCXD3, PLEKHH2, PLIN4, PLS3, PON2, PPP4R1, PRKAR2A, PRKCA, PRKCSH, PRKDC, PRKX, PRPF3, PSME4, PTBP3, PTGR1, PTPN12,
PTPN14, PTPN2, PTPRJ, PTPRK, QSER1, RABAC1, RALGAPA2, RAP1B, RBFOX3, RBM3, RBM39, RBM6, RHOBTB1, RHPN2, RICTOR, RILPL1, RIN2, RIOK3, RNF115, RNF13, RNF145, RNF149, RNF169, RNF19A, RNF217,
RNF34, ROBO1, RORA, RPAP2, RPH3AL, RPL13A, RPL18, RPL28, RPL3, RPS11, RPS14, RPS20, RPS27A, RPS5, RPS6KA3, RRAS2, SBNO1, SCAMP2, SCN9A, SEL1L3, SENP6, SEPTIN10, SEPTIN6, SEPTIN9, SET,
SETBP1, SH3D19, SHANK2, SIDT1, SIPA1L3, SLC22A3, SLC23A1, SLC25A21, SLC38A1, SLC38A2, SLC39A14, SLC6A6, SLC7A6, SMAD2, SMAD3, SMARCC1, SMIM14, SMIM44, SMOC1, SMOX, SMURF2, SNAP25, SND1, SOAT1, SOD2,
SPAG9, SPG11, SPIDR, SQSTM1, SRPK2, SRRM2, ST3GAL3, ST7L, STAT3, STK24, STRBP, STRN3, STX8, SVIL, TAF15, TAF1B, TAGLN2, TALDO1, TAOK1, TBC1D14, TBC1D22A, TBC1D8, TBCD, TBX18, TC2N,
TCF12, TCF7L2, TCP11L1, TEAD1, TENT2, TFAP2A, TFCP2, TFDP2, TFPI, TGFB1, TGFBI, TGFBR2, THADA, THSD4, TM4SF1, TMCC1, TMEM164, TMEM263, TMEM41B, TMOD3, TMSB10, TNRC6B, TPCN1, TPD52, TPD52L1,
TPM1, TPR, TRPC4AP, TSEN2, TSLIG1, TSPAN14, TTC28, TTC3, UBA2, UBE2B, UBE2H, UBE2I, UBE3B, UGGT1, UNC13B, UNK, USP33, USP36, USP45, USP53, UTRN, VCL, VDAC2, VPS13A, VPS35L,
VPS53, VRK1, VSIG10, VTI1A, WDFY2, WIPF1, WRN, WSB1, XRCC5, YIPF4, YWHAE, YWHAG, YWHAZ, ZBTB20, ZEB1, ZMYM2, ZMYND8, ZNF280D, ZNF532, ZNF644, ZNF652, ZNRF1, ZP3, ZYG11B
